# CPC020 PC3 6H-mitoxantrone dihydrochloride-10.0

Organism: Homo sapiens
Source: Enrichr library LINCS L1000 Chem Pert
Set type: genes differentially expressed after treatment with a drug or compound
Resource: https://clue.io/

Up-regulated or higher (89):
IGFALS, NRIP3, WSB1, PITPNM1, PROM1, PPFIBP2, ZKSCAN4, TAF5, NOS2, APBA3, ZNF83, NOX1, PTPRO, OGT, NOTCH2, ECEL1, TG, MDH1, NEU2, GEM, DHX38, TGM3, CDK10, HNRNPA3, C2CD3,
DHCR7, IFI44L, PHC1, CALCRL, EIF3M, IL22RA1, ICAM2, DOCK6, TGM2, ADCY9, PSG3, RNF39, FUBP1, DNAH3, CDKL3, GRK6, BAX, KRT5, WFDC8, MSX1, KIF22, OAS1, IER3IP1, HSPA1L, UBE2C,
PRPSAP2, KCNJ12, IER3, COCH, MFNG, CBX7, ABCC6, BBLN, IDH3B, IDUA, TM4SF1, ERG28, CCND2, TM9SF1, PTPN22, DPT, LILRB3, PPIA, RETSAT, JUN, C2CD2L, PTMA, CAST, FEN1, SRCAP,
COLEC11, PPID, KRT84, BCLAF1, ERBIN, COX7C, MYC, POU3F2, RBM42, PATJ, RGS9, DMD, BNIP3, ULK2

Down-regulated or lower (205):
HDAC6, GJB1, BHLHE40, HAS1, PAXBP1, DHPS, ALX3, CYLD, AKR1B1, FUCA1, NUS1P3, CREBL2, ABCD2, CYSLTR2, TMCO1, PSPH, DIP2C, GAL, ANGPTL2, CTTN, CTNNAL1, FAM153A, CDC42BPA, BBX, ANKRD10,
CREBZF, NOS3, CYP27B1, ABCA1, ELOVL5, HDGFL3, CACNB1, C3, AURKA, MVB12B, MAPKAPK2, NRAS, DSN1, FBXL6, ELF5, ARHGAP25, SKIC2, ARID5B, STAT5B, CASP10, KXD1, CSPG4, RAD51C, ABHD6, CYP2C8,
APOM, CDC40, FRZB, APOBEC3G, FOXN1, EML3, ACSBG1, EIF4E2, SLC25A14, EXO5, JMJD6, ABCF1, CHIC2, CALM1, GSK3A, DAB1, CENPC, FNBP1, GNPDA1, DOC2B, BCAN, ARL4D, REEP5, IPO13, HNRNPAB,
MYO10, FANCC, ARID3B, CENPS, IGFBP1, SLC19A4P, CAMK1G, ERVMER34-1, CDC14B, ARHGAP35, CTF1, EDNRB, GGA2, DPYSL3, EIF1B, ABCC3, G3BP1, LSM14A, DDX10, CDC25B, RUVBL1, COL19A1, GPHN, ACAA1, CYP3A43,
SH3BP5, ABCA6, DMAC2L, LPGAT1, ARIH2, EGFR, ANXA5, FOXG1, HOXD10, GAS2, CARMIL1, ATXN7L1, ZNF160, ATRX, CTRL, CREBBP, CHI3L1, ECHDC1, KIF14, KLHL21, HLA-C, CCHCR1, NUSAP1, BHMT, SORBS3,
AMACR, DCLK2, ARSD, CHRNA5, HGD, CCND3, PFKL, HLTF, CD63, CDH10, NOSIP, JPT2, CACNB2, AOC1, FUT1, PPP1R17, PSMD2, BMP7, ICAM1, ABCA5, ATP6V1C1, DNMBP, SMNDC1, MAVS, FAM149B1,
RECK, PLAAT1, ABHD2, CCN2, BUB1, GPR161, UTP25, LIPA, BTG3, RFC2, CSH1, ASMTL-AS1, ACTB, EED, CD4, DNAL4, AIP, EZH2, CASP3, CLINT1, BRD3OS, AMDHD2, PNMA2, GUCA1A, COL9A2,
DDX3X, BNIP3L, RXYLT1, ELAC1, ARRB2, ENPP1, NALF1, HFE, FTCD, COIL, CSTF2T, CD84, CCR9, LHX1, VIPAS39, HCG4B, CA4, CACNA1I, HCFC2, CLDN7, COL10A1, MTERF3, FH, EPHA3, IDH2,
NNT, EIF1AX, BAIAP2, HNRNPH2, DEGS1
